# CDPF1

Organism: Homo sapiens
Source: CM4AI KOLF21J CRISPRi Gene Perturbation Atlas, Harmonizome

Up-regulated genes (291):
ABCD1, ABO, ACRBP, ADM5, AGER, AGTR1, ALK, ALLC, AMIGO1, ANKRD35, APBB1IP, APLP2, APOD, APOLD1, AQP4, AQP5, ARC, ARL5C, ARMC12, ASB14, ASIC3, ASPA, ASPG, ATP6V1G2, AVPI1,
AZGP1, AZIN2, BAIAP3, BCAS1, BHLHE41, BHMT, BTN2A2, C11orf24, C11orf87, C11orf96, C12orf42, C15orf62, C16orf54, C5orf46, C6orf58, CA7, CACNG5, CAMK2B, CAPS, CARD6, CD36, CD48, CD79A, CDC20B, CDHR5,
CDK20, CEACAM8, CEP72, CER1, CFAP157, CFAP74, CGB7, CHD5, CHRNB2, CHRND, CIBAR1, CIMAP2, CLDN22, CLEC4C, CLIC3, CNNM1, COLGALT1, CORT, COXFA4L2, CSTL1, CTRC, CUX2, CYP26A1, CYTH2, DAPL1,
DCST1, DEUP1, DGCR6, DHRS9, DMRTB1, DNAH2, DNER, DPEP2, DRAM1, EBI3, EBP, ECEL1, EFCAB9, EHBP1, ENPP3, ENPP6, EPHA10, EPPIN, EPX, ERVV-2, EVPL, EXTL1, FABP12, FAM216B, FAM43B,
FAM90A1, FER, FIMP1, FLACC1, FLNA, FRAS1, GASK1B, GDF15, GDPD3, GH1, GHDC, GIPC3, GOLGA6C, GOLGA8N, GPR149, GPR22, GPR61, GPR87, GPRASP3, GPRC5A, GUF1, HEATR9, HEPHL1, HHATL, HJV,
HLA-DOB, HPGDS, HTR1E, IL1R1, IMPG2, IQCB1, IQCJ, IQSEC1, IRF4, ITGA11, IZUMO1, JOSD2, KALRN, KAZALD1, KCNA5, KCNJ8, KCNN4, KCNRG, KLHDC8A, KLK2, KRT86, LAIR1, LARGE1, LCN10, LCT,
LDLRAD2, LEPROT, LKAAEAR1, LURAP1L, LY6G6C, LZTR1, MAN1C1, MANSC4, MAP1LC3C, MCRIP2, MEPCE, MFN1, MINAR1, MOB1A, MPP4, MS4A4E, MUC6, MYL12A, MYL3, MYO18B, MZT2A, NAF1, NARS2, NEDD4L, NEK8,
NGFR, NIBAN3, NIT1, NKPD1, NLGN2, NLGN3, NLRP14, NOBOX, NOP16, NPIPB13, NPIPB7, NPIPB9, NPPA, NTN5, NUP210L, OAF, OR14A2, OR2AG1, OR2T8, OR9H1, ORC6, OSGIN1, OVOL1, PANK4, PCDH12,
PCDHB4, PDE6D, PDIA2, PEX12, PIR, PKD1L1, PNOC, PRDM16, PRDM2, PTAFR, PYCARD, PYGO1, RAB3IL1, RALYL, RAP1GAP, RASGRF1, RASL10A, RBM33, REELD1, RGS11, RGS8, RHCE, RHOT2, RIMS1, RMDN2,
RNF146, RNF180, ROPN1L, RPGRIP1, RRP36, RSPH1, S100A2, SBNO1, SCNN1G, SCRG1, SERPINE1, SFN, SGCG, SIGLEC9, SLC12A8, SLC17A7, SLC22A1, SLC22A13, SLC37A2, SLC6A2, SPATA1, SPATA45, SPINK13, SPMIP10, STX11,
STX4, SUN3, SUV39H1, SYCP2, TENT5C, THEM6, TMEM132E, TMEM191C, TMEM238L, TMOD1, TNC, TNFRSF11B, TRIM3, TRPM1, TRPM5, TSHR, TSHZ1, TSPAN32, UCHL3, UCP1, UNC13B, UNC93A, UST, UTS2, VMO1,
WDR43, WDR83, WWOX, XCL1, XPNPEP3, ZBTB42, ZFP28, ZGLP1, ZNF138, ZNF385B, ZNF396, ZNF517, ZNF564, ZNF575, ZNF705G, ZW10
